Gene list: KU-C104140
Species: Homo sapiens
Database: Enrichr library LINCS L1000 Chem Pert Consensus Sigs
Set type: genes differentially expressed after treatment with a drug or compound
Resource: https://maayanlab.cloud/sigcom-lincs/#/Download

Up-regulated or higher (248):
ABCA2, ABCC5, ACTN1, ADCY9, ADM, AGT, AKR1B10, ALDH1A1, ALDH2, ALOX5, APOC1, ARFGEF2, ASNS, ATP6V0E2, AUH, AVEN, BCL2L13, BID, BLNK, C1QB, CA12, CA2, CALML4, CAMK2N1, CAPG,
CAPZA2, CBFA2T3, CCDC92, CCL2, CCP110, CD200, CD300A, CD53, CD55, CD8A, CDC34, CDK8, CENPU, CHN2, CKB, CLCA4, CLDN4, CLIC3, CLIC4, COBL, COG2, COL6A2, COMT, CPB1, CTSB,
CTSH, CUX1, CXCL8, CYFIP1, CYP2E1, DCK, DCTD, DDIT4, DEPTOR, DMXL2, DNAJA3, DST, DUSP5, ECI1, EEF1A2, EEIG1, EFR3A, ELP1, EML3, EMX2, ENO2, EPHX2, ERBIN, ESR1, F12,
FA2H, FAM3C, FARP1, FCER1G, FGF9, FLOT1, FOXG1, FUCA1, FXYD3, FXYD5, GABBR1, GALC, GALNT12, GALNT3, GALNT7, GATA6, GLRX, GNAS, GNE, GPR37, GRIA2, HDDC2, HDHD5, HEBP2, HMG20B,
HOXB7, HSD17B6, HSPA2, IDH2, IDH3A, IGFBP2, IGFBP5, IKZF1, IL32, ITGA8, ITM2C, ITPRID2, KANK1, KBTBD11, KCNJ2, KLK6, KRT13, KRT15, KRT6A, LCN2, LEF1, LILRA2, LMNB2, LONP1, LSR,
LTF, LYZ, MAGEA4, MAOB, MAP7, MGAT2, MKNK1, MLPH, MNDA, MS4A3, MSRB2, MTMR11, MUC5B, MYB, MYL6B, MYRF, NAMPT, NEO1, NOP10, NRCAM, OGFOD3, OLFM4, PBLD, PBX1, PCLAF,
PCP4, PCSK6, PDGFC, PFKM, PI3, PIEZO1, PLAC8, PLCB1, PLCL2, PLK2, PLOD2, PLPP2, PLXNC1, PRAME, PRC1, PROM1, PSG5, PTPRD, PXMP2, QPCT, RAB11A, RAB20, RAB25, RAD23A, RBM47,
RCAN1, REEP1, REPIN1, RGS10, RNF130, ROGDI, RUBCNL, S100A12, S100A14, S100A8, S100P, SALL1, SAMSN1, SATB2, SCGB1D2, SEC23A, SELENBP1, SERPINB9, SH3BP4, SH3GL3, SHTN1, SIAH2, SLC11A2, SLC12A8, SLC20A2,
SLC24A3, SLC2A1, SLC2A10, SLC2A5, SLC31A2, SLC35D1, SLC7A1, SLCO4A1, SMAD7, SMAGP, SORBS2, SOX9, SP3, SPON2, SRGN, STK38L, SUB1, SYCP2, TBC1D9, TCTA, TFF1, TFF3, TGFA, TGFB1I1, TGFBI,
TGM2, TIMELESS, TLE4, TLK2, TMEM158, TMEM176B, TNFSF10, TPD52L1, TRIB3, TSPAN12, TST, TUBGCP3, TXNDC9, TYROBP, UBAC1, UBE3C, UGT2B15, UGT2B17, VAMP1, VCAM1, VEGFA, VSNL1, YBX3

Down-regulated or lower (246):
ACKR3, ACOT9, ACTA2, ACTG2, ADD3, ADGRF5, ADGRG2, ADH1B, ADIPOQ, ADIRF, AKAP12, AKIP1, AKIRIN1, AKR1C1, AKR1C2, ALCAM, ALOX15B, ALPL, ANK2, ANOS1, ANXA1, AOC3, AQP1, AREG, ASCL1,
ASPH, ATP8B1, BBX, BEX1, BHLHE41, BPHL, BST2, BZW1, BZW2, C7, CAPRIN1, CASP2, CAV1, CAVIN3, CCK, CCN5, CCT2, CD36, CD52, CD59, CDC42SE1, CGA, CHRDL1, CLEC3B, CNMD,
COL14A1, COL8A1, COL9A2, COMP, CPE, CRK, CTNNB1, CTSC, CXADR, CXCL14, CYP26B1, CYP4B1, DDX3Y, DECR1, DHRS2, DPT, DYRK3, ECM2, EDNRA, EIF1AY, EIF2S3, EIF3F, EIF3G, EIF4G2, EIF5,
EIF5A, EMP2, EPAS1, FABP4, FABP5, FAT4, FERMT2, FKBP14, FKBP5, FLRT2, FLRT3, FMO2, FOLR1, FRZB, G0S2, G3BP1, GAL, GAS1, GATC, GCH1, GINS4, GJA1, GLDC, GMDS, GNL3L,
GPC3, GPM6B, GPX3, GSTT1, GUCY1A1, HAT1, HEY1, HNRNPH1, HOPX, HSD11B1, HSP90AB1, HSPA8, ID3, IFI44, IFI44L, IFI6, IFIT1, IGF1, IGLL1, IL1R1, IPO7, ISG15, ITIH5, KCTD12, KLF5,
KRT14, KRT17, KRT7, LAMB3, LAMP3, LAPTM4B, LGALS3, LHFPL6, LPCAT1, LPL, LRRN3, LYPLA1, MAB21L2, MAFB, MAGED2, MARCKS, MCL1, MCUR1, MDK, MECOM, MFAP4, MMP10, MMP3, MRPL17, MYBPC1,
MYCBP, MYH11, MYO1B, NAP1L1, NDNF, NFATC3, NFIB, NME7, NPIPB3, NPM1, NR2F6, NUP85, OAS1, ODC1, OGN, OLFM1, OPHN1, OSMR, PBX3, PCYOX1, PEG3, PELI1, PFKP, PIP, PJA1,
PLIN1, PLS3, PNN, PRDX4, PRELP, PRR11, PTHLH, PTN, PTPRN2, RAB11FIP1, RAP2A, RBM34, RBP1, RBP4, RELN, RNF167, RPA3, RSL1D1, S100A2, SAMD4A, SAR1A, SARAF, SCG3, SCGB1A1, SDC4,
SFPQ, SFRP4, SFTPA2, SFTPB, SLC34A2, SLC35G2, SLIT3, SNRPD3, SNX7, SPART, SPINK1, SRSF6, STK10, STX1A, SWAP70, SYBU, SYT1, TAGLN, TEAD1, TGFBR2, THBS4, TM4SF1, TMBIM1, TMEM47, TMEM50B,
TOX3, TSPAN3, TSPAN8, TUBB2A, TUBB2B, TUBB3, TWIST1, UBE2G2, VWA5A, VWF, WFDC2, XRCC5, ZBTB20, ZFC3H1, ZNF160, ZNF224, ZNF611, ZNF652, ZNF665, ZNF721, ZW10
